# Phenothiazine-386 mg/kg in Corn Oil-Rat-Liver-3d

Organism: Rattus norvegicus
Source: Enrichr library DrugMatrix
Set type: genes differentially expressed in rat or human cells and tissues after a compound
Resource: https://ntp.niehs.nih.gov/drugmatrix/

Up-regulated or higher (324):
LOC302085, Nme2, Psma2, Akr1d1, Psmd4, Bcap31, Sumf2, Hspb8, Slc25a10, Adrm1, Cp, Ebp, Vmp1, Copb2, Scarb1, Tsku, Rnf114, Psma1, Rnf130, Lgals8, Pck2, Gsta2, Mrps16, Cbr4, Psmd13,
Tm9sf2, Gstt1, Slc6a13, Fkbp1a, Acaa1b, Gc, Fah, Rad23b, Alb, Taldo1, A2m, Zwint, Vtn, Rnf10, Ran, Lcat, Apoa1, Papolb, Psmb10, Mrpl14, Psme2, Tmem223, Tmem205, Dhrs3, Gstm1, Gsta3,
Echs1, Usp5, Sult1e1, Hprt1, Dynll1, Btf3, Stard10, Hspa8, Vdac3, Aox1, Cyp51, Cyp2c22, Lamtor1, Ywhah, Cyp2a2, Fabp7, Eci3, Fam32a, Rnf5, Mrps7, Masp2, Nudt21, Sod2, Serpina10, Oasl,
Akr1c14, Npm1, Abhd14b, Rex1bd, Yipf1, Rexo2, Txn1, Gclm, Cyp3a23-3a1, Reep6, Acsm2, Cfi, Creg1, Nit2, Hadh, Ftcd, Ppcs, Irf7, Fmo5, Rbbp7, C4bpb, Cyp2c6, Comtd1, Hmox1, Prkd3,
Plg, Mrpl17, Ppif, Upb1, Selenbp1, Psmc1, Cmpk1, Got2, Prkar1a, Acads, Stat1, Gemin6, Psmc2, Akr7a3, Ubqln1, Ncl-ps1, Isoc2b, Sigmar1, Icam1, Oas1k, Timm23, Cldn3, Eef1g, Cxcl9, Raly,
Ces1e, Sar1b, Prdx2, Rbm25l1, Acat1, Psma4, Plau, Wdr83os, Prdx1, Akr1a1, Slc22a18, Psmb7, Rpl29, Hp, Eif3g, Adi1, Nipsnap1, Mbl1, Rbm8a, Pdk2, Bsg, Nedd8, Copz2, Cyb5a, Me1,
Ninj1, Hibadh, Mat1a, Isyna1, Stbd1, Psmc5, Usp14, Proc, Osgin1, Hsd17b12, Plac8, Fbxw5, Rab11a, Stap2, Itih4, Mal2, Mrpl41, Sult1b1, RGD1564906, Higd2a, Psme1, Dhtkd1, Cpq, Psmb4, Cfl1,
Cyp1a2, Psmb3, Rps11, Pfdn1, Atp5f1d, Gpx2, Gamt, Selenop, Chordc1, Hikeshi, C4bpa, P4hb, Pcolce, Ndufa3, Psmb2, Tram1, Trappc6a, RGD1309362, Cd14, Ak3, Rab5if, Psmb9, Serping1, Psmd6, Tuba1b,
Glyatl2, Prelid1, Cavin3, Hpn, Snx3, Grpel1, Ehhadh, Jagn1, Slc3a2, LOC120102456, Cope, Myd88, Psma5, Manba, Gstt3, Fgb, Tmem14c, Trap1, Sub1, Rps20, Nit1, Anapc5, Usp18, Emc3, Cnp,
Esd, Tmem126a, HSD3B, Lgals3bp, Sdf2l1, Nudt7, Hcfc1r1, S100a16, Cstb, Pgrmc1, Fth1, Fcf1, Psmc4, Plbd2, Pbld1, Klkb1, Srm, Ugt2b15, Ifit1, Swi5, Slc27a2, Tmt1a, Ephx1, Cops9, Ciao2a,
Cd302, Psmd3, Mrps12, Psmd5, Epcam, Cox7b, Ctsh, Serpina3n, Acsl4, LOC120101643, Ppm1a, Tusc3, Lcn2, Gsr, Vps29, Cyp1a1, Ethe1, Tmem176a, Ugdh, Tpsb2, Prxl2b, Pdia3, Cox19, Ugp2, Gdf11,
Tmbim6, Pold4, Churc1, Vrk3, Hacd2, Retsat, Rcl1, Pcbp1, Hrg, Sdf4, Cebpa, Decr1, Gstp1, Gabarap, Degs1, Afg3l2, Mrpl30, Rnd2, Grhpr, Nqo1, Eif3h, Vkorc1, Lamtor4, Ifit3, Ppp2r1b,
Rab11b, Tmem97, Scp2, Ndufb5, C1s, Eif2s2, Clu, Abcc3, Psmd12, Ube2l6, Rps10, Orm1, Psma6, UGT1A6, Ndufs7, Clic2, Hsbp1, Ipo7, Sqor, Ctsd, Ebpl, Ccs, Fkbp11

Down-regulated or lower (276):
Znrf1, Aldh3a2, Lipc, Pgk1, Kynu, Dpys, Ddx6, Eef1b2, Ier2, Atp5mc3, Htra1, Lage3, Hspa5, Nfib, Sptbn1, Immt, Igfbp3, Cdc50a, Pgap2, Atp5pb, Plpp3, Stt3b, Nfe2l2, Hao2, Hnrnpm,
Dnase1l3, Ldha, Nnt, Cpne3, Uqcrh, Acadm, Atp2b1, Mtarc1, Serpind1, Hmga2, Fmo1, Ube2b, Pts, Reln, Mmp2, Selenoi, Rps3a, RGD1561181, Maob, Rps17, Fabp1, Lman1, Rps6, Slc25a30, Isca2,
Apoe, Pgap6, Rpl10a, Fyttd1, Pcmtd2, Gars1, Plk2, Pnrc1, Abi1, SULT1C1, Hectd1, RT1-Da, Papss2, Pecr, Mif, Nptxr, Macrod1, Gda, Gnpnat1, Kmt2b, Rpl39, Clpx, Avpr1a, Bckdhb, Cyp2e1,
Dpp4, Bkgd, Popdc2, Inhbe, Adora3, Use1, Rrp7a, Adh1c, Rps8, H1f0, Btg2, Rpl12, Gbe1, Srsf11, Cyp2c11, Azgp1, Cyp2f4, Apoa5, C9, Calm2, Tagln2, G0s2, Gnmt, Wbp1l, Sec11a,
Babam2, Canx, Cpd, Fasn, Vps51, Sparc, Tpcn1, Ca3, Serpina3m, Snw1, Ccdc80, Pgam1, Pttg1ip, Rida, Pigr, Aldh6a1, Nt5e, Cyp4f6, Ndufb10, Atf3, Ibsp, G6pc1, Prodh2, Tmed9, Fos,
Map2k5, Cxxc5, Acadl, Egfr, Irf2bpl, Faap24, Gucy1b2, Gk, Pck1, Rarres2, Csrp1, Son, Pnp, Capn15, Scn4a, Pklr, Ppp1r3c, Sert1, Cd74, Serpini2, Lrp6, Ghdc, Sult2a1, Pon1, Banf1,
Copz1, Tmem256, Tacr1, Cxcl12, Tat, Ppa1, Asic3, Phb2, Dpyd, Atp1b1, Rbp1, Glod5, Apoc1, Cdip1, Mxd4, Ndufb7, Eif4g2, Zfp36l1, Stmn1, Slc38a2, Xpo7, Nrep, Ahcy, Dnajc3, Rnase4,
Shmt2, Slco2b1, Prodh1, Mtarc2, LOC100125365, Crem, Uqcrc2, Mdh2, Abcc6, Atp5f1a, Tln2, Hacl1, Tars1, Chst10, Pah, Tmed7, Dusp2, Pcsk7, Pmvk, Ang, Comt, Rpsa, Alad, Pabir1, Alcam,
Apoa2, Peli1, Rps15, Serp1, Phlda3, Mag, Pon2, Ndufa5, Tsc22d1, Acaa2, Pitpnb, Manf, Akap4, Serpina3c, Mrps5, Ankrd13c, Acsl1, Mrps35, Asgr2, Hsd17b6, Ces1c, Acly, Eif5, Notch2, Zfand6,
Mgat4b, Spon2, Cyp3a18, Dapk1, F5, Rbis, Insig2, C5l1, Amacr, Slc34a2, Stac3, Slc39a8, Klf6, Zfp36, Abcb11, Med1, Pccb, Mgat3, Smad5, Cela1, Pyroxd2, Dgat2, Lhpp, Pemt, Srd5a1,
Gckr, Eef2, Depp1, Perp, Sumo3, Nlgn2, Urod, Msl2, Ldhal1, Ccl6, Adipor2, Vegfa, Timm10, Galnt2, Sdhb, Baat, Tmub1, Cdo1, Fcna, F10, Papss1, Aspg, Glul, Zfhx4, Spp2,
Slc25a25
